Set: CPC009 PC3 24H-BRD-K55844427-10.0
Species: Homo sapiens
Database: Enrichr library LINCS L1000 Chem Pert
Set type: genes differentially expressed after treatment with a drug or compound
Resource: https://clue.io/

Up-regulated or higher (64):
TBC1D1 NCK1 AKR1B1 TAF6 LEPR LAP3 JPT2 RAP1GAP KIF5C UBE2C ACSF2 IGHM AKT1 RENBP ALDH3A2 CEP72 CERS4 ATP11A FBXO9 CORO1A HSPH1 DSG2 COL1A1 IFNGR1 EVI5
BCL10 ATP2B1 APOE CNTN1 GTF2H2B PLCE1 CLDN7 ADCYAP1 UBQLN2 AGO2 ETF1 SOX11 ARID5B PHKB ATXN10 SMNDC1 ADH5 ATP1A1 HSPA1L AQP1 NFIB ATP5F1D DDX28 EMC7 PAX4
SYK CACNG5 MELK ERG CDKN2D CACNG4 TBXA2R ACAN CPD NPC1 EHD1 EIF1AX FZD3 TAF4

Down-regulated or lower (24):
ADGRB3, AFF1, BABAM2, BID, CALM1, CASKIN2, CCL22, CPNE6, CRYZ, CTSE, DMPK, EPB41L1, EVA1B, GATA3, HFE, LBR, MAPKAPK2, MEF2C, NAV2, NPY, NUP133, NUS1P3, RECK, TSPAN3
